# GSE242290 3 V 0 GLUTATHIONE HUMAN

Organism: Homo sapiens
Source: Enrichr library RummaGEO DrugPerturbations 2025
Set type: genes differentially expressed after treatment with a drug or compound
Resource: https://rummageo.com/

Up-regulated or higher (906):
RSL24D1, CHMP2B, MASTL, CETN3, GRID1, GATD3, CCT8, TMBIM1, DAD1, MPZL1, ZCRB1, ZNF772, NMU, GLP1R, TMED3, PTH1R, CKS1B, GTF2E1, CARS1, RPL26, TMED10, GNG10, B4GALT4, ZCCHC7, TMA16,
PRDX4, SLC30A5, API5, AAGAB, SNX3, DLG1, SERINC3, EEF1G, EIF5AL1, RNF11, OCIAD2, ZNF260, PRRC1, RAP2A, SLC11A2, NDUFA6, TSEN15, IMPACT, TUSC3, EXD2, SPAG16, DEGS1, HINT3, COMMD7, HNRNPA1,
ATP5PD, ANAPC13, TSPAN13, MAN2A1, PIK3C3, POLR3GL, ABCD1, CPT2, UBE2Q2, LRPPRC, CALCR, AMFR, HADHA, CAAP1, CYB5D2, ZNF22, GLRX3, CDH15, DOCK1, ABHD10, SPCS1, DDB2, RARS2, TSPAN3, AMN1,
SINHCAF, RHEB, ZNF706, MESD, PMPCB, EMC7, SLC71A2, MMUT, SEPTIN7, ADCK2, SEC63, ARL6IP1, UBC, TRAK2, NAT8, GRPEL2, SRP14, DDRGK1, KDELR2, CDC25C, HLA-DPA1, DERL1, ERLIN2, PPIA, TMEM123,
CALCOCO2, CERS6, SPCS2, SLC7A11, ARPP19, LMO7, ZMPSTE24, PPIB, SLC39A9, COMMD6, UBE2A, RIMKLB, VKORC1L1, RPN1, CHI3L2, SELENOT, SUCLG2, HEBP1, RPL27A, TEX13D, ZNF32, MICU1, FYTTD1, PPP4R4, PAFAH1B2,
PXMP4, ATP6AP2, HSDL1, HSPA5, FRA10AC1, ARL6IP6, EMB, RPS2, ETFA, F2RL1, VOPP1, RGS9BP, UROD, BTG3, TMEM41B, RRBP1, LAP3, MYL12B, SLC35G2, CLU, SMIM30, TM2D1, ERP29, PRELID3B, TDP2,
RAB28, EPRS1, GNB4, RENBP, AASDHPPT, SERGEF, MAP2K1, MLLT11, FBXL4, CLDN12, MORF4L1, PLS1, SLC25A30, VAMP4, CBR1, ATG4A, XRCC4, SSB, UBAC2, GMPR2, SEM1, GLO1, UBE2W, GPN3, HINT2,
PPIC, GSKIP, DCTN3, GABARAPL1, UPF3B, TM9SF2, BTN3A3, LYRM7, MAGOHB, TMA7, TMEM135, RPL7A, CTPS2, ATG12, FERMT2, P4HA2, ADAM9, PSMD9, CDC123, GJA1, FNTA, SMIM10L1, ACOT13, FGD6, CPQ,
COX7A2L, STX7, CLIC4, RHOD, YPEL5, MGME1, EED, RNASEH2B, FOCAD, DUS2, CFDP1, RPL10A, CFAP73, CLNS1A, RSPRY1, OLA1, GPX8, MCFD2, EID1, SLC9D1, ABHD13, RPL17-C18orf32, ANXA4, RER1, RAB10,
PCNP, ATF3, GTF2E2, PSMD10, IARS2, PARD6G, PEX13, GON7, UQCRC2, ITGB1, PLOD2, L2HGDH, DRAM2, MAGED2, MOB4, SLC35F5, RBM4, CISD2, TSNAX, FEZ2, SAE1, SETD3, RNGTT, AGTPBP1, THAP12,
CRTAP, ESD, IMPDH2, BZW1, APH1A, TMEM9B, PHYH, CPVL, SLC25A5, NUF2, HSD17B14, DNAJC18, MTERF1, ARL8B, ZNF322, SGPP1, ANKRD49, ARV1, CUTC, COG5, CHMP4B, OCIAD1, TSLIG1, TWSG1, ZNF606,
SAR1B, NANS, SELENOS, C1GALT1C1, TRIQK, IBTK, LAPTM4B, TBCA, GOLT1B, USP25, GSTP1, SLC39A1, CEBPZOS, LRRC23, BIRC2, PGM1, LZTS1, WDR89, MRPL40, RPS6, SMYD3, TMEM106B, NUB1, KLHL12, HNRNPA1L3,
S100PBP, APLP2, MFGE8, BDH2, SLC40A1, GANAB, ZFAND1, UMAD1, PCLAF, TXNDC15, TOR1AIP2, HSDL2, CHURC1, CNIH4, PIGC, MAPK14, ESYT2, VMP1, PPP1CB, SIRAL1, CTSZ, AKR1B10, ITM2B, MYCBP2, CACNA1E,
CHCHD2, ABI2, PRCP, RIMOC1, RMI2, ST6GAL1, FBXO7, RNF139, PARL, RTN3, SCPEP1, GSDME, SND1, PHTF2, CHORDC1, TMEM38B, SPCS3, CTDSPL2, EIF3E, BCAP31, PI4K2B, RABGAP1L, RCAN2, CEP57, DEK,
HMGCL, AGA, GLB1L2, RPL41, PIGN, OSTM1, C11orf58, PTGES3, TIMMDC1, CCNDBP1, KIAA0232, PKM, BOD1, CBX3, PGRMC2, BCAS4, ILF2, ANAPC4, LRRC8E, MAP1LC3B, SYPL1, IGBP1, OARD1, SDC4, HSD17B4,
SLC25A46, TMEM117, PGK1, COMMD10, ADD3, DSTN, ATF4, ANP32E, BTF3L4, ITGB3BP, ARL3, ZDHHC20, SEC11A, ZKSCAN3, LGR4, ENOPH1, FKBP1B, PIGX, PFDN5, SPTSSA, PCP2, EDEM1, MITF, RPL5, ASPH,
STARD3NL, CDS2, BUD31, REEP5, DHRS7, GGACT, LMBRD2, TBL2, LDHD, CREG1, COX16, ORMDL1, GCA, TXNDC12, COXFA4, ARSI, DCUN1D1, RPS24, ST13, BRIP1, ERO1A, SRFBP1, NTAQ1, ATP6V0E1, HMGN4,
DENND10, MFSD8, TMEM101, FUT8, NSA2, IGFBP5, TMEM59, ELFN1, GGH, TRPC1, PDCD6, ZWILCH, CD52, CSTPP1, ANO10, GMPS, MTDH, MOCS2, RPSA, HMMR, PRNP, TRAPPC4, NDUFAF1, HSPA13, DEPP1,
SARS1, RAP2B, PPIL4, MRPL37, TMEM209, PANX2, TPT1, NPTN, SCRN3, COX15, TACC2, DNASE2, PACC1, PIGP, ABHD4, CDC40, DEFB134, POLR2G, RAB8B, DNAJC19, MACO1, KDSR, PXMP2, WASHC5, ZNF277,
ACAP2, SLC30A7, YWHAE, FBXL5, COX7B, ALG8, PERP, LAPTM4A, PDIA6, ARMC10, POTEE, CSNK1A1, ZFP90, NDUFV2, METTL9, TMCO1, B3GNT2, UBE2N, CARD16, PGM2, PJA2, EXTL2, PRDX5, P4HA1, EIF1B,
TPM4, UFM1, MAGT1, RAB11A, ANXA7, TCEAL4, TOR3A, LGMN, FTH1, SSR3, RAB23, WDR41, SLC35A5, NUDCD1, MFSD1, SARAF, CDC23, FBXO8, SMIM14, SLC37A3, SKP1, METAP1, TMED5, POLR1B, PSMB1,
BCAP29, TMED8, XBP1, VAPA, RSRC2, RMND1, SACM1L, TUFM, SDHC, GYG2, AK2, CCDC25, CENPH, HEXB, UFD1, TRPC4, AKTIP, HEXA, ACADM, PPA1, ZFAND6, LAMTOR4, NGLY1, NPC2, RECQL,
RSRC1, ZMAT2, EIF3L, DUS4L, CEP41, PRPF18, GNAI3, SLC38A2, SNX14, EEF1AKMT2, DECR1, ARL14EP, TMEM170B, ISCA2, CD59, POLR1D, PHTF1, CCDC28A, GINM1, SLC38A6, GEMIN6, HS2ST1, ATP6V1A, MED31, CALU,
EFCC1, LEPROTL1, RCBTB1, PKIG, CANX, ACSL3, PUS3, PREPL, RASSF3, LTA4H, TBC1D15, CNEP1R1, ASAH1, SPINT2, DYNC2H1, ATL3, DNAJC3, PFN2, PPP3CA, CCT4, TOMM20, CPNE3, HDAC8, SH3BGRL, LMAN2,
BST2, FIRRM, BET1, PSMG2, AIMP1, ANXA6, VPS35, TXN2, KYAT3, SMARCA1, AP3S1, UBXN1, LNPK, KCNK6, NARS1, CPNE8, HNRNPC, DLGAP3, SCOC, HMGN1, EIF3K, PRIMPOL, ARL6IP5, SIAE, TRAM1,
SEPSECS, COX6B1, PRDX3, MRPS35, FUCA1, NKAP, PIGK, GTF2H2C_2, FANCI, DBI, LRRC8D, STX17, EEF1A1, EIF3M, PIR, SFT2D2, AHCY, AKIP1, MED28, DYNC2LI1, PACRGL, PCYOX1, PSEN1, TMEM47, SRP9,
SPG21, SEC61G, TBC1D31, REEP3, ARPC2, STX12, PEX7, KPNA1, SH3D19, HSD17B11, OSTC, ANXA5, CEPT1, GXYLT1, HIGD1A, DNAJC8, DPM1, HSP90B1, CXADR, RPL3, SLC7A8, FSTL1, ZDHHC13, ADPRHL1, DCTN2,
CCPG1, TMEM183A, AGPAT5, CD63, EXOC4, TMED2, TMED7, RFT1, BRDT, DNAJC21, ERGIC2, ELOVL5, RRM2B, MACIR, SH3BP4, ELMOD2, SELENOF, COMMD3, TMEM169, TBL1XR1, PGRMC1, PCDHB11, PPP3R1, SEPTIN2, ALKBH2,
RIOK2, NUP37, MORF4L2, SERINC1, SMIM11, ERP44, ACVR2A, PPCS, ATG4C, ATOSA, HPRT1, CNIH1, ATP5F1C, SLC30A9, TLCD2, TAF7, RPLP0, VPS26A, CHCHD6, DDX50, POGLUT2, NDFIP2, ANKRD46, RBFA, ZNF410,
ACTR2, GART, ITFG1, TMEM260, THOC3, TRA2B, DPH5, RPL7, CPSF3, ATP1B3, IQCB1, PSMA3, ATP5PB, CHMP4C, NRBF2, LTAP1, RPN2, ATP5F1B, CAMLG, SERP1, RNF141, ACVR2B, ENPP1, WDR70, CUTA,
VAPB, MTF2, SLC33A1, MYL12A, CYLD, TMEM50A, C6orf120, BKGD, SNX2, OGFOD1, CALR, MCTS1, GLRX2, ALG10B, SLC39A10, MRE11, MFAP1, C3orf38, NECTIN3, MTX2, SDHA, CRIPT, POT1, GET1, SNRPC,
DHFR2, MTMR11, RHOA, SUMO1, SUB1, CCDC47, SPTLC1, NCAPG, GFM2, CASP8, STYXL1, TTC33, COA3, RFXAP, SNX25, ZDHHC4, LANCL1, HDIP1, POGLUT1, CCNH, SLC35A1, SURF4, TMX2, IFT38, GJA4,
WASL, SERPINB9, TMEM35A, HOOK3, CLCC1, AP3M1, FAM8A1, GTF3C3, TMED4, NAB1, LYPD6, WLS, MORC4, SUDS3, TMBIM6, NFE2L3, SYCP2, PIGV, ERLEC1, RAB13, PSMB4, ABT1, TNFAIP8, SLC25A40, INSIG2,
RPS3A, FGR, CASP3, SCGB1D1, SLC71A1, SSR1, NUDCD2, PGAM4, RCN1, RNF170, CHRNA5, GTF2A1, PLEKHA8, HACD3, THNSL1, FBXO3, USP33, PDIA3, SLC16A1, TXNRD3, MPC2, CNOT8, ZCCHC10, FPGT, PSME3IP1,
MXRA7, SMNDC1, PRIM1, ABCB7, GCH1, LMAN1, CCDC77, RYK, TMEM165, ZBTB8A, BCKDHB, CD164, PSMG1, RPL15, CBR4, SOAT1, OSER1, EBAG9, CRYZ, GAPDH, MGST1, NDUFB5, TES, KARS1, LYPLAL1,
SEC23B, SF3B6, R3HCC1L, NDFIP1, EXOSC8, ZCCHC17, RDH11, METTL4, CMSS1, KCNMB4, P4HB, RPE, OMA1, ACOT9, LIAS, GPR75-ASB3, RELL1, LYPLA1, IARS1, SLC25A16, LAMP2, FXR1, SHOC2, TNFRSF1A, TMEM9,
PPT1, ATIC, METTL15, DNAJB14, EIF2S3, GPAT3

Down-regulated or lower (1487):
AAK1, ABCA2, ABCC8, ABCF2, ABL2, ABR, ABTB2, ACACB, ACADVL, ACAP3, ACE, ACIN1, ACOD1, ADAM8, ADAMTS15, ADAMTS2, ADARB1, ADAT3, ADCY6, ADCY7, ADGRD2, ADGRL1, ADISSP, ADM5, ADRM1,
AGAP1, AGAP3, AGAP9, AGO2, AGO3, AGPAT3, AGRN, AJM1, AKAP13, AKAP17A, AKAP8, AKAP8L, AKAP9, AKT1, ALDH1A2, ALDH2, ALMS1, ALOX12, ALOX15B, ALX4, AMDHD2, AMER1, AMH, AMPD2, ANAPC2,
ANKFY1, ANKLE1, ANKLE2, ANKMY1, ANKRD13B, ANKRD13D, ANKRD17, ANKRD18A, ANKRD23, ANKRD39, ANKRD52, ANKRD9, ANO8, AOC2, AP1M1, AP3D1, AP5B1, AP5Z1, APOL4, AQP5, ARAF, ARC, AREG, ARFGAP1, ARFIP2,
ARHGAP1, ARHGAP26, ARHGAP27, ARHGAP32, ARHGAP35, ARHGAP36, ARHGAP39, ARHGAP45, ARHGAP8, ARHGEF1, ARHGEF11, ARHGEF17, ARHGEF4, ARID1A, ARID1B, ARL10, ARL5C, ARRDC2, ARTN, ARVCF, ASAP1, ASH1L, ASMTL, ASPSCR1, ATG16L2,
ATG2A, ATG2B, ATG4B, ATG4D, ATN1, ATP11A, ATP2A1, ATP5MC1, ATP8B2, ATXN7, ATXN7L2, AXIN1, B3GAT1, B4GALNT4, B4GALT3, BARX1, BAZ2A, BCAR1, BCR, BEGAIN, BEND4, BEND7, BHLHE41, BLTP1, BMP1,
BMP6, BNIPL, BOP1, BORCS8, BPTF, BRAT1, BRD1, BRD10, BRD8, BRF1, BRINP3, BRPF3, BSN, BTAF1, BTBD6, BTNL9, C17orf107, C20orf204, C22orf15, C22orf23, C2CD2L, C2CD3, C3orf70, C6orf136, C6orf141,
CABLES2, CACNA1H, CACNB1, CACTIN, CAMK1, CAMKK1, CAMKV, CAND2, CAPN10, CAPN14, CAPN15, CARD10, CARM1, CARMIL2, CARMIL3, CASC3, CASKIN1, CASKIN2, CATSPERQ, CBARP, CBL, CBX2, CCDC102A, CCDC116, CCDC142,
CCDC144A, CCDC57, CCDC85B, CCDC85C, CCDC86, CCDC88C, CCDC92, CCNF, CCNP, CD101, CD320, CDC20, CDC25B, CDC37, CDC42BPB, CDCA3, CDH22, CDHR1, CDK10, CDK16, CDK3, CDT1, CDYL2, CEACAM19, CELSR1,
CELSR2, CELSR3, CENATAC, CENPE, CENPT, CENPX, CEP152, CEP170B, CEP250, CEP295, CEP350, CFAP119, CFAP410, CFAP44, CHD6, CHD8, CHERP, CHKB, CHPF, CHPF2, CHRAC1, CHST12, CHST3, CHTF18, CIAO3,
CIC, CIDEB, CILP2, CIP2A, CISH, CITED1, CIZ1, CKB, CKMT1B, CLASRP, CLCN2, CLCN6, CLCN7, CLDN15, CLK3, CLMP, CLUH, CNN2, CNOT1, CNOT3, CNTN1, CNTROB, COASY, COL27A1, COL7A1,
CORO2B, CORO6, CPNE7, CPSF1, CPSF7, CPT1B, CPXM2, CRAMP1, CREBBP, CRTC1, CRTC3, CSK, CSKMT, CSNK1D, CSNK1E, CSNK1G2, CTBP1, CTU1, CTXND1, CUEDC1, CUX1, CUX2, CYP27B1, CYTH2, DAB2IP,
DAPK1, DBN1, DBNDD1, DCAF1, DCAF15, DCAF5, DDI2, DDR1, DDX11, DDX39B, DDX41, DDX43, DDX54, DDX60, DECR2, DENND3, DENND4B, DENND5A, DEPDC5, DGAT2, DGCR2, DGKD, DGKQ, DGKZ, DHDDS,
DHRS9, DHX30, DHX34, DIDO1, DIP2A, DIPK1B, DIS3L2, DLG5, DLGAP4, DLK1, DMAP1, DMPK, DMWD, DNAJC11, DNASE1, DNASE1L1, DNHD1, DNMT1, DOK3, DOP1A, DOP1B, DOT1L, DPEP2, DPEP3, DPF1,
DPP7, DPP9, DPYSL5, DRG2, DTX3L, DUOX2, DUS1L, DUSP28, DUSP7, DUSP9, DVL1, DVL3, DXO, DYNC1H1, E2F1, E2F4, E4F1, ECE1, ECSIT, EDC4, EEIG1, EFNB1, EFR3B, EGLN2, EGR4,
EHD3, EHMT1, EHMT2, ELL, ELMO3, ELOF1, EME2, EN1, EN2, ENDOV, ENG, ENGASE, ENPP2, EP300, EP400, EPHA2, EPHB4, EPHB6, EPPK1, ERBB2, ERC1, ERCC2, ERV3-1, ERVW-1, ESPL1,
ESS2, ETV2, EWSR1, F8A1, FAAP100, FAM110C, FAM111A, FAM120A, FAM13C, FAM174C, FAM193A, FAM193B, FAM219B, FAM222A, FAM222B, FAM229A, FAM234A, FAM47C, FAM47E-STBD1, FAM53B, FAM78B, FAM89B, FARSA, FASN, FASTK,
FAT4, FBF1, FBLIM1, FBRSL1, FBXL14, FBXL15, FBXL18, FBXL19, FBXL6, FBXO41, FBXO9, FBXW5, FCN1, FEM1C, FEZF1, FHIP1B, FHIP2B, FIBCD1, FKRP, FLG2, FLII, FLNA, FLNC, FLYWCH1, FNBP4,
FNDC1, FOLH1, FOXD1, FOXK1, FOXM1, FOXN4, FOXP4, FPGS, FRMD4B, FRMPD3, FZD5, FZR1, GAK, GALNS, GAREM2, GAS2L1, GATA2, GATA4, GATD1, GBA2, GCN1, GFER, GFOD2, GFUS, GGA1,
GGA3, GGT7, GIGYF1, GIT1, GLI2, GMIP, GMPPB, GNB3, GNG13, GNL3L, GNMT, GNRH2, GOLGA2, GOLGA6L9, GOLGA8A, GOLGA8K, GON4L, GOSR1, GP1BA, GP1BB, GPATCH1, GPR135, GPR173, GPR75, GPR88,
GPRIN1, GPS1, GRAMD1A, GRAMD1B, GRIN3B, GRIPAP1, GRK2, GRK4, GRK6, GRM8, GSE1, GTF2IRD2B, GTF3C1, GTF3C2, GTF3C5, GTPBP3, GTPBP6, GTSE1, GUCD1, GUCY1A2, GUK1, GVQW3, H2AC11, H2BC12, HACD4,
HAGHL, HAP1, HASPIN, HAUS5, HCFC1, HCN3, HDAC10, HDAC7, HEATR6, HECTD4, HELZ, HELZ2, HERC1, HERC2, HEXD, HGFAC, HGH1, HGS, HIGD2A, HINFP, HIP1, HIPK1, HIPK2, HIVEP1, HLA-DOB,
HMGXB3, HOXA6, HOXC11, HOXD4, HPS4, HROB, HSD11B2, HSD3B7, HSF1, HSF4, HSPBP1, HSPG2, HUWE1, ID1, ID3, IDH3G, IDUA, IFT122, IGFBP4, IGHMBP2, IGSF6, IGSF9, IKBKG, IKZF4, IL12RB2,
IL18BP, IL3RA, ILF3, INA, INCA1, INCENP, INF2, INHBB, INPP5E, INPP5J, INPPL1, INTS1, INTS11, INTS15, IPO13, IQCE, IQSEC1, IRF2BPL, IRF9, IRX2, IRX4, IRX6, ITFG2, ITGB1BP2, ITPKA,
ITPR3, IVD, JADE2, JMJD8, JRK, KANK2, KANSL3, KAT2A, KAT6B, KATNB1, KATNIP, KAZN, KCNAB3, KCNC1, KCNG2, KCNH8, KCNK3, KCNQ2, KCTD2, KDM2A, KDM5C, KDR, KHSRP, KIAA1549L, KIAA1958,
KIF12, KIF18B, KIF22, KIF26A, KIF3A, KIF7, KIFC3, KLC1, KLC3, KLF16, KLF2, KLHDC4, KLHL17, KLK14, KMT2A, KMT2B, KMT2C, KMT2D, KPTN, KRABD3, L1CAM, L3MBTL2, LAMA5, LAMC3, LATS1,
LCAT, LCOR, LDB2, LENG8, LIF, LIME1, LIPE, LKAAEAR1, LMO1, LMTK1, LMTK2, LOC102724560, LOC107987479, LONRF3, LPL, LRATD1, LRCH3, LRCH4, LRFN1, LRFN3, LRFN4, LRFN5, LRP3, LRP8, LRRC14,
LRRC8A, LRSAM1, LRWD1, LTB4R, LTB4R2, LTBP3, LTBP4, LTBR, LTK, LTO1, LUC7L, LY6G5B, LYPLA2, LZTR1, LZTS2, MAD2L2, MADD, MAFK, MAGI1, MAMDC4, MAML1, MAN2A2, MAN2C1, MAP1S, MAP2K3,
MAP2K7, MAP3K11, MAP3K14, MAP3K3, MAP3K9, MAPK12, MAPK15, MAPK7, MAPK8IP1, MAPK8IP3, MAPKBP1, MARK3, MAST2, MAST3, MAST4, MATCAP1, MAZ, MBOAT7, MC1R, MDN1, MED12, MED13L, MED22, MED24, MED26,
MEGF6, METTL22, METTL26, MFNG, MFSD12, MGAT5B, MGLL, MIB2, MICAL3, MICALL1, MICALL2, MID1IP1, MID2, MIDEAS, MIDN, MIGA2, MIIP, MKI67, MLLT1, MLLT6, MLST8, MLXIP, MMACHC, MMP17, MMP23B,
MOV10, MPP3, MPV17L2, MRI1, MRLN, MRM1, MRNIP, MROH1, MROH6, MRPL38, MRPS24, MRPS25, MRTFB, MSL1, MSL2, MTA1, MTCL2, MTCL3, MTG2, MTHFR, MTHFSD, MTOR, MTSS2, MUC20, MUS81,
MUSTN1, MVB12B, MVD, MYBBP1A, MYCBP2, MYH3, MYH7B, MYL10, MYO15B, MYO9B, MYOZ3, MYT1, MZF1, N4BP1, N4BP3, NAA60, NAB2, NBEAL2, NBPF1, NBPF10, NBPF14, NBPF15, NBPF19, NBPF20, NBPF26,
NBPF8, NCAM1, NCBP3, NCDN, NCKAP5L, NCKIPSD, NCOA1, NCOA2, NCOA6, NCOR1, NCOR2, NCR3LG1, NCS1, NDOR1, NDRG4, NDST1, NDST2, NECAB2, NEIL1, NEIL2, NELFA, NELFCD, NEU3, NEURL4, NF1,
NFATC2IP, NFRKB, NIPAL2, NISCH, NKAIN1, NKD2, NKX2-4, NLE1, NLRC5, NOD2, NOL12, NOL9, NOSIP, NOTCH1, NOTCH2, NOTCH3, NPAS1, NPDC1, NPEPL1, NPHP4, NPIPB7, NPRL2, NPW, NR2C2, NR2E3,
NR2F6, NRCAM, NRG1, NSD1, NSD2, NTNG2, NUDT13, NUDT4B, NUP188, NUP214, NUP62, NUP85, NUTM2E, OAS2, OAS3, OBSL1, OCRL, ODF2, OGDH, OLFML2B, OPA3, OPLAH, OSBPL7, OSCP1, OSR1,
OTUD3, P2RX5, P3H4, PABPN1, PACS2, PAFAH1B3, PAK4, PAM16, PANO1, PAQR6, PARP10, PARP12, PARP6, PATL1, PAX9, PAXIP1, PCDHA6, PCGF3, PCNT, PCNX1, PCNX3, PDE2A, PDIA2, PDP2, PDPK1,
PEAK1, PER1, PFAS, PFKL, PGAP3, PGBD2, PGGHG, PHACTR4, PHC3, PHKG2, PHLDB3, PHLPP1, PHLPP2, PHRF1, PI4KA, PI4KB, PIAS4, PID1, PIDD1, PIEZO1, PIF1, PIGQ, PILRB, PIM2, PIP4K2B,
PITPNM2, PITX1, PITX2, PKD1, PKDCC, PKMYT1, PKNOX2, PLAGL2, PLCB3, PLCB4, PLCD3, PLCG1, PLEC, PLEKHG2, PLEKHG3, PLEKHG4B, PLEKHG5, PLEKHH1, PLEKHM2, PLIN4, PLK1, PLK3, PLOD3, PLSCR3, PLXNA1,
PLXNA3, PLXNB1, PML, PNISR, PNKP, PNMA6A, POGK, POGZ, POLD1, POLE, POLGARF, POLM, POLN, POLR1A, POLR2A, POLR2L, POLR3E, POM121, POM121C, POMT1, POMT2, POU2F1, POU2F2, POU2F3, PPAN-P2RY11,
PPARGC1B, PPIL2, PPIP5K1, PPM1F, PPP1R12B, PPP1R12C, PPP1R13B, PPP1R14B, PPP1R16A, PPP1R37, PPP6R1, PPP6R2, PPRC1, PRDM10, PRDM15, PRELID3A, PRKD2, PRKDC, PRMT1, PRMT2IP, PROC, PROK2, PRPF8, PRR12, PRR22,
PRR5, PRRC2A, PRRC2B, PRRC2C, PRSS53, PRSS58, PSMB8, PSMD3, PTGES2, PTPN14, PTPN3, PTPRF, PTPRS, PTRHD1, PWWP2B, PXDN, QRICH1, QRICH2, QTGAL, QTRT1, RAB40C, RAB43, RABL6, RAC2, RAET1E,
RALGDS, RANBP3, RAPGEF1, RAPGEF2, RAPGEFL1, RARA, RASGEF1C, RASL10B, RAVER1, RAX, RBCK1, RBM14-RBM4, RBM15, RBM33, RBM38, RBM42, RBM5, RCE1, RDH13, REC8, RECQL4, REL, RELT, REPIN1, RERE,
REXO1, RFLNA, RFNG, RFX1, RFX7, RGS12, RGS19, RHBDD3, RHBDF2, RHBDL1, RHCG, RHOT2, RHPN1, RIN3, RING1, RIOX1, RITA1, RMND5B, RNASE12, RNF123, RNF169, RNF207, RNF213, RNF40, RNPEPL1,
RNPS1, RPAP1, RPP21, RPTOR, RPUSD1, RREB1, RSKR, RTEL1, RTL10, RTL8B, RTN1, RUBCN, RUNDC1, RYR1, S100A1, SACK1E, SALL1, SAMD10, SAMD4B, SAP130, SAPCD2, SARS2, SAXO1, SBF1, SBNO2,
SCAF1, SCAMP4, SCARF2, SCMH1, SCN5A, SCRIB, SCX, SCYL1, SDR39U1, SEC14L3, SEC16A, SEC24C, SEC31B, SELENOO, SEMA7A, SERTM1, SETD1A, SETD1B, SETD6, SF1, SF3A1, SFI1, SFSWAP, SFXN5, SGF29,
SGSH, SGSM2, SGSM3, SGTA, SH2B1, SH3GL1, SH3PXD2B, SHANK3, SHISA8, SHROOM1, SHROOM4, SIGIRR, SIK3, SIN3B, SIPA1L3, SIX2, SKI, SKOR2, SLC10A3, SLC12A4, SLC12A7, SLC16A7, SLC22A23, SLC25A22, SLC25A28,
SLC25A37, SLC25A39, SLC25A41, SLC25A51, SLC29A4, SLC2A9, SLC35E1, SLC38A12, SLC41A1, SLC43A3, SLC45A4, SLC49A3, SLC4A11, SLC4A3, SLC6A16, SLC6A4, SLC6A8, SLC8B1, SLC9A1, SLC9A8, SLCO4A1, SLX4, SMAD6, SMAD7, SMAD9,
SMARCD3, SMCR8, SMG1, SMG7, SMN1, SMOX, SMPD4, SMYD5, SNAP25, SNAPC4, SNX1, SOHLH1, SOS1, SOX8, SP2, SP5, SPACA6, SPAG8, SPATA13, SPATA2, SPATA33, SPEGNB, SPG7, SPHK2, SPIB,
SPNS1, SPNS2, SPOUT1, SPPL2B, SPRED3, SPSB1, SPTAN1, SPTBN2, SRCAP, SRF, SRMS, SRPK3, SRRM2, SRRM3, SRRM5, SRSF2, SSH1, ST3GAL2, ST6GALNAC6, ST8SIA5, STAG3, STARD9, STK10, STK11, STK11IP,
STK25, STK36, STK39, STK40, STMN3, STRN4, STX16, STX1A, SUGP1, SUGP2, SULT1A1, SUN2, SUPT5H, SYDE2, SYMPK, SYNE2, SYNJ2, SZRD1, SZT2, TAF1, TAF1C, TAF4, TAF6L, TAF8, TANC2,
TAOK2, TAPBP, TARP, TBC1D20, TBC1D24, TBC1D30, TBC1D3B, TBC1D9B, TBKBP1, TBL3, TBR1, TBX1, TBX2, TCEAL8, TCF25, TCF7L1, TCHP, TCOF1, TECPR1, TEDC2, TEKTIP1, TELO2, TENT4A, TENT5A, TEP1,
TEPSIN, TERT, TESK1, TET2, TET3, TEX2, TF, TFR2, TGFB1I1, THAP4, THBS2, THBS4, THOC6, THOP1, TICAM1, TIGD5, TJAP1, TLN1, TLX3, TMC3, TMEM11, TMEM120B, TMEM132A, TMEM158, TMEM184B,
TMEM198, TMEM201, TMEM250, TMEM259, TMEM271, TMEM63A, TMEM80, TMEM86B, TMPRSS4, TNFAIP2, TNFAIP3, TNFRSF13C, TNFRSF21, TNFRSF25, TNIP2, TNK2, TNPO2, TNRC18, TNRC6A, TNRC6C, TONSL, TOP3B, TP53BP1, TPGS1, TPRN,
TRABD, TRAF4, TRAF7, TRAIP, TRAM2, TRAPPC10, TRAPPC14, TREX2, TRIB2, TRIM11, TRIM14, TRIM3, TRIM41, TRIM52, TRIM56, TRIM58, TRIO, TRIOBP, TRMT2A, TRMU, TROAP, TRPT1, TRPV4, TRRAP, TSC1,
TSC2, TSC22D2, TSKU, TSNAXIP1, TSSC4, TSSK4, TTBK1, TTC31, TTC36, TTC38, TTLL12, TTLL3, TTYH3, TUB, TUBA8, TUBGCP6, TWIST2, TYK2, UAP1L1, UBAP2, UBE2D4, UBE2M, UBE2O, UBR4, UBTD1,
UBXN11, UCKL1, ULK3, UNC119, UNC13B, UNC5A, UNK, UQCR10, USF3, USP19, USP24, USP42, USP54, VAMP1, VASN, VPS13D, VPS28, VPS51, VPS53, VPS9D1, VSNL1, VWA7, VWDE, WDR24, WDR59,
WDR6, WDR62, WDR81, WDR90, WFIKKN1, WIF1, WIZ, WNK1, WNK2, WRAP73, XAB2, XRCC2, XRCC3, YLPM1, ZBED4, ZBTB17, ZBTB2, ZBTB3, ZBTB37, ZBTB39, ZBTB40, ZBTB47, ZBTB48, ZBTB49, ZBTB7A,
ZC3H12A, ZC3H3, ZC3H4, ZC3H7B, ZCCHC14, ZCCHC18, ZFHX3, ZFHX4, ZFP36L2, ZFP64, ZFPM1, ZFTA, ZFTRAF1, ZGLP1, ZGPAT, ZHX3, ZIC1, ZIM3, ZMIZ1, ZMIZ2, ZMYM3, ZMYND19, ZNF117, ZNF142, ZNF205,
ZNF213, ZNF219, ZNF236, ZNF275, ZNF276, ZNF296, ZNF316, ZNF319, ZNF324B, ZNF329, ZNF335, ZNF341, ZNF384, ZNF398, ZNF41, ZNF417, ZNF445, ZNF462, ZNF469, ZNF48, ZNF496, ZNF500, ZNF510, ZNF512B, ZNF513,
ZNF526, ZNF530, ZNF568, ZNF574, ZNF587, ZNF592, ZNF598, ZNF609, ZNF618, ZNF628, ZNF629, ZNF646, ZNF653, ZNF667, ZNF668, ZNF687, ZNF692, ZNF696, ZNF70, ZNF704, ZNF710, ZNF713, ZNF738, ZNF746, ZNF768,
ZNF814, ZNF827, ZNF839, ZNF865, ZNFX1, ZNHIT2, ZSCAN18, ZSWIM5, ZSWIM8, ZXDC, ZYX, ZZEF1

Study: GSE242290
